Organism: Homo sapiens
Source: Harmonizome dataset LINCS L1000 CMAP Chemical Perturbation Consensus Signatures
Set type: small molecule perturbation
Association: gene-small molecule associations by differential expression of gene following small molecule perturbation
Measurement: gene expression by L1000 assay

Increased expression (6):
- CYP26B1 (cytochrome P450 family 26 subfamily B member 1)
- FNDC4 (fibronectin type III domain containing 4)
- SNX24 (sorting nexin 24)
- NFATC3 (nuclear factor of activated T cells 3)
- TFG (trafficking from ER to golgi regulator)
- APBB2 (amyloid beta precursor protein binding family B member 2)

Decreased expression (5):
BMP4, JMJD6, ANKMY1, NUCKS1, ZNF467

Gene set: BRD-K13464529
